Experiment: TET2 KO MOUSE GSE27816 CREEDSID GENE 3127 DOWN
Species: Mus musculus (genes given as human orthologs)
Database: ChEA3 benchmark signatures
Content: genes that go down after a single transcription factor is knocked out, knocked down or overexpressed (GEO study)

Genes (280):
ABHD11, ABRACL, ADCY7, ADGRL2, ADI1, AFAP1, AGO1, AKAP12, ANXA3, AP1S3, ARID1B, ARL3, ARL6IP1, ARL6IP5, ARPP19, ATP11B, ATP5F1A, ATP5MC3, BAG6, BASP1, BFSP2, BTLA, CACYBP, CCNA2, CCND1,
CD24, CD47, CD52, CD81, CDC123, CDC42SE2, CDCA8, CEBPA, CEBPZOS, CHCHD1, CKAP4, CKS1B, CKS2, CLDN25, CNN3, COXFA4, CRIP1, CSDE1, CSRNP2, CTDSP1, CTSE, CXCR4, CYCS, CYRIB, DCAF13,
DDIT4, DDX39A, DDX3Y, DHX30, DHX9, DNAJC15, DNTT, DROSHA, DSTN, DUT, DYNC1LI2, DYNLL1, DYNLRB1, EDF1, EFHD2, EI24, EIF1B, EIF5A, ELOB, ENTPD4, ERH, ESCO1, EXOSC9, FAM107B, FAM168B,
FBP1, FBXO7, FKBP3, FLT3, FMNL2, FRMD6, FSTL3, FXN, G3BP1, GAR1, GAS5, GCSH, GDAP2, GLOD4, GNG10, GPAT3, GSTM1, H2AC25, H2AJ, H2BC21, HARS1, HDAC1, HDGF, HK2, HMGB1,
HMGN1, HNRNPC, HNRNPF, HNRNPM, HNRNPU, HNRNPUL1, HP, HPRT1, HPSE, HSP90B1, HSPD1, IFI27, IFI35, IGLL1, IL22RA2, ILF2, IMPACT, INTS7, ITGA6, IWS1, JCHAIN, JUP, KDM5D, KLF10, KLHL42,
KLHL9, LAMTOR3, LAPTM4B, LEF1, LMNB1, LSM6, LUC7L3, LY86, MANBA, MANF, MAP4K1, MAPKAPK3, MAT2B, MCM3, MCM4, MEX3B, MIER3, MND1, MRPL16, MRPS28, MS4A3, MTAP, MTM1, MTMR4, MTMR9,
MZB1, NAA20, NARS1, NAXE, NCF4, NEU3, NHERF1, NKG7, NME2, NMI, NOL10, NOLC1, NR1I3, NR1I4, NXT1, OGT, OSTC, PADI2, PCNA, PCNP, PDF, PDIA4, PDXP, PFAS, PFDN2,
PGD, PGRMC2, PHGDH, PIGF, PKM, POLD1, POLDIP3, POLR2G, POLR2K, POP4, POU2AF1, PRDM4, PSMB5, PSMB6, PSMD5, PTGES3, QSER1, RAMAC, RANBP1, RASA3, RBBP4, RBM22, RBM8A, RCAN3, RCC2,
RHOB, RIDA, RMDN3, RNF187, RNF40, RPLP1, RPS2, RPS3, RPS6, RPS6KA1, RPS9, RRS1, RSBN1, RSL24D1, RSRP1, RUVBL1, S100A8, SACM1L, SDC4, SDF2, SDF2L1, SEC13, SELL, SERF2, SERINC3,
SERP1, SERPINF1, SFPQ, SINHCAF, SKP1, SLC14A1, SLC16A1, SLC22A3, SLC25A14, SLC25A24, SLC43A3, SLCO3A1, SMAP2, SMARCD2, SMDT1, SMG7, SMIM14, SNAPIN, SNHG6, SNRPD3, SNX17, SNX5, SPCS2, SREK1, SRP14,
SRSF6, SRSF7, SRSF9, STMN1, TAF5, TENT4B, TGOLN2, TM2D3, TMEM18, TMEM223, TMEM234, TMEM86A, TNFSF10, TRIM25, TRMT61B, TUBGCP3, TWNK, TXLNA, U2AF1, UGDH, UHRF1, USP7, VCP, VDAC2, VMA21,
VPREB1, WDR43, WDR5, WEE1, YWHAZ
